# GSE110708_1_v_3_adar_mouse

Organism: Mus musculus (genes given as human orthologs)
Source: Harmonizome dataset RummaGEO Gene Perturbation Signatures
Set type: gene perturbation
Association: gene-gene perturbation associations by differential expression of genes across RNA-seq samples from NCBI GEO
Measurement: gene expression by RNA-seq

adarsg1 36h ns 1 adar ko sgrna vehicle control b16 melanoma vs adarsg1 36h ifnb 1 adar ko sgrna b16 melanoma (RummaGEO, )

Increased expression (694):
TIPARP, PDZRN3, GLA, NIFK, CHAC1, SCLY, CNPPD1, PHLDA3, ELF1, PDCD11, MRPS18B, ORAI2, IMP4, STAM, TMEM184B, STARD5, RHOD, NCEH1, RBM39, NIPBL, UBE2L6, TRIM56, SEC16A, NR1D1, CLCN6,
TP53INP1, MAFG, CCDC137, ERN1, IL6, STAT2, CASKIN2, P2RX7, CMTR1, KBTBD2, ABCA1, MTHFR, ZNF638, NDEL1, KDM3A, DPP7, CEP95, MVP, RHBDF2, KANSL1L, ATM, TNFSF10, HEXIM1, ZUP1, TATDN2,
TMPRSS2, RFX7, TP53RK, FXYD1, H2AC1, KICS2, FARSA, STOML1, NFE2L1, TRMT1, SLC3A2, XBP1, BTAF1, IFIH1, MIEF1, UTP14A, PLIN2, RPH3A, TTC3, SLC18A1, PHF23, NBR1, LRRK1, PNPT1, SKIL,
RESF1, YPEL2, TAPBPL, ZCCHC4, MDM2, RIC8A, CDC42EP1, AXL, MEIS3, MX1, ERBB3, TPP1, TENT5A, AP1G2, SLC2A6, PPP4R2, ANKRD12, NLGN2, DUSP8, UTP25, CCNT1, DCUN1D3, ZIC5, NAA16, SRRM2,
PLSCR2, DHX33, IRAK1, SRXN1, MAFK, TWNK, ZFTA, MTSS2, EPC1, MCAM, SECISBP2, EPC2, PPP6R1, CPT1C, HELZ2, TLR3, HMCN2, GTF3C4, TMA16, GTF2F1, PGS1, PDLIM7, BID, LSG1, RTKN,
KANSL1, NUP153, ANKRD17, LRIG2, TOPORS, STAB2, STXBP2, CTSL, REPS1, CD274, SNAP47, HSPH1, GTPBP6, ASCC3, TRIP6, CLOCK, FBXO42, WAC, C8orf48, CDH19, PARP11, AP5Z1, VGF, SNAPC4, DTX1,
AJUBA, INKA2, CIAPIN1, VPS33A, WDR4, PTPN23, ANKFY1, DRG2, PAFAH1B1, EPB41L4A, POPDC2, KPNA6, TTC1, ARHGEF19, CDO1, MISP, ZHX2, PPP4R3A, NLRC5, LGALS3BP, STAT3, BST2, PRPF38B, ITM2B, KCTD12,
TMEM140, SEMA3C, RRAS, QTRT1, APOBR, FLCN, HMOX1, SHISA5, SNAI2, LHFPL2, ZNF507, NUB1, CSRNP1, JUND, STAT1, MIER3, PARP8, LGALS9, LAMP1, TANC2, MAT2B, ERF, BCLAF1, GNA13, SLC39A7,
PSME1, DNASE1L3, ZNF346, IPO4, ADAMTS6, C5orf47, TUT7, TEF, ERCC5, ZNF280D, LRIF1, CTSB, PPRC1, F8, RBM19, GNL3, RNF169, ARHGAP5, TGIF1, PRICKLE1, RANBP10, FITM2, ZDHHC18, ARNT, CLBA1,
CAMK2D, ATF3, TRIB3, MTERF3, SLC25A22, PSMB10, FN1, JUNB, KDM5A, NFKBIE, USP19, NID1, SULF2, IFI27L2, NR1D2, MIMS2, TASOR2, DHX58, CLCN7, CIPC, NMI, RAB39B, G6PD, RNF213, PPM1K,
CFTR, ZNF142, ADCK2, RXRB, HDC, CCN1, GTPBP2, SELENOW, ALDH1L2, NFKB2, ITPR2, SLC38A7, PHOSPHO2, AATF, PPP1R15A, TAP1, EP300, PPP2R2D, FYRD1, MOV10, NFIL3, CCRL2, TCIRG1, LRP11, ASXL2,
CLDN12, HAP1, ERAP1, TRAFD1, SLC25A44, FPGT, CYB5R1, TSC1, SH2D6, PAXX, INO80, BTBD3, SEL1L, TAP2, PHLDB3, ZYX, GRWD1, PLCD3, CCDC86, CCL5, SAMHD1, WDR81, LUC7L, DYRK3, KLHL21,
SORL1, PARP10, OSGIN1, SLC35E4, MTMR3, LGALS8, SNX10, GADD45G, PITPNM2, SPAG9, CDKN1A, PSME2, OGFR, ITPRID2, PTPN21, ABRAXAS2, SLC7A11, FILIP1L, THUMPD3, ATP6V1H, KANSL3, NCOA7, UTP20, CFLAR, SLC38A2,
FNBP4, PRKG2, SMG7, NOL8, TMBIM1, PHRF1, LZTS2, EIF5B, SAMD9L, WHAMM, ABHD4, LATS2, DDX47, TRIP12, MON2, SP100, PSD2, FOSL2, POLR2A, NCLN, TRIT1, PHF3, TRMT13, LAS1L, ZBTB24,
NOC3L, CYLD, N4BP1, TJAP1, ODC1, MLKL, URGCP, POLR1A, TP53, USP25, TENM4, UBAP1, SPEG, ENG, TRIM26, DCAF5, SMNDC1, HSPA5, NAA25, PARP4, VCPKMT, GPATCH2L, KDM5B, PTEN, SMCR8,
PARP3, BRIX1, WDR73, ID3, REPIN1, GGPS1, SELENOS, ATP13A1, WASHC2C, TSPYL2, NOL11, PLEKHM1, KRT16, EDA2R, FNDC3A, AFTPH, EZH1, HERC6, GCLC, AGRN, GOSR2, CDKN2AIP, YPEL5, MYNN, METTL2A,
ST7L, SASH1, RBM43, MYLIP, CMPK2, ZBTB17, PARP14, SERTAD2, EMC7, ZZEF1, ATG16L2, LRRC14, CSF1, UBA7, PLB1, ZBTB2, CCDC174, CLPP, TOX4, EXOSC4, RIPK1, CARHSP1, POLR3E, NFIX, ZPR1,
PSMA1, STAM2, OTOG, CCNG1, MTMR2, TNFRSF12A, RASSF1, HNRNPDL, RB1CC1, SLC6A8, XPC, COL15A1, ATG2B, WDR43, NIBAN1, USP2, XAF1, UBR3, PHKG2, ZFYVE16, PER1, VGLL4, CPEB4, RRP12, SPATA2,
PIERCE1, GRAMD1B, ZBTB11, FLAD1, ETNK1, ZNFX1, RHOU, TSHZ2, RELB, CHCHD4, RNF114, ARFGEF2, IRF5, VEZF1, ZNF385A, RYBP, CREBRF, ARIH2, ZNF445, TOR1AIP1, NAMPT, SOX4, GRINA, AEN, LGALS3,
NMD3, JUN, IRF1, HCN4, NUDT13, PLCXD2, PTP4A3, METTL13, MAJIN, NDOR1, TDRD7, SQSTM1, PARP9, AMPD2, MDM4, IP6K1, RNF31, RENBP, ZNF317, DNAJB9, NEDD4L, WDR46, PLEKHM3, MAPKAPK3, IRS2,
KLF6, TREX1, MAML2, PLK2, ZNF365, MITD1, ZBTB6, SPTY2D1, PRKCSH, OAS3, GPR137B, ARID5A, PTPN14, CHTOP, FOXO3, FAM53C, QTRT2, APEX1, ZBTB26, B2M, UBXN4, PTP4A1, EIF2B4, DAXX, BTG1,
CHRNB2, DNTTIP2, IRF7, HEG1, ZNF7, BRD2, FAM3B, ITPKC, PLOD3, AHI1, AHNAK, CFAP68, TOR3A, BEND7, RHOB, ANXA7, NT5DC3, CEP170B, TOR1AIP2, C6orf62, DTHD1, TOB2, CDK12, BBC3, RARS1,
GNPNAT1, WASHC4, TMEM106A, RABGAP1, USP4, DUSP3, IFIT2, TRIM21, MICU3, ZSCAN26, LRCH3, DHX8, TLK2, ZSWIM8, PPP1R15B, WDR75, METTL21A, JAGN1, ANKS1B, OAZ2, RTP4, ABL2, DPF2, PPP1R18, ARHGAP23,
IGF2BP1, ZNF646, CD47, ACP3, RNF111, TCEA1, ZNF655, TBK1, NOP2, ATP6V1B2, GET3, SRGAP1, KDM7A, TMEM168, TMEM87A, IRF9, HPS4, FNIP1, ALKBH1, EIF2AK2, ZC3HAV1, GSTO1, MDN1, ORC4, DDIT4L,
TMEM150A, TUT4, PLXNC1, RIGI, PAX3, SRF, AFF1, IL12RB1, RSRC2, FBXO32, MYOF, GABARAPL1, LST1, ARHGAP28, PADI4, ALKBH8, DDX24, MAK16, DAB2, ZCCHC2, FAM120C, DENND2C, CEP126, SLC17A8, PSME3IP1,
LEPROTL1, SPSB2, PRKCQ, IL17RA, RPS27A, WDFY1, WDR24, TARS2, IFI35, KLRB1, ANGPTL6, BTG2, LARP1B, SMAD7, EIF5, PIP5K1A, FOXJ3, ISG20, ZFR, FASTKD2, DTX3L, SF3B3, TAPBP, ATP8B4, DNAJA3,
BRPF3, CP, GNS, CRKL, ZBTB21, CLK4, USP36, NOP58, BATF2, PRDM2, EXOC3, GCC1, SGPL1, APOBEC1, PNO1, SUSD6, TRIM25, CCN4, ARL8A, AFG2B, AEBP1, DUSP16, FBRS, VCPIP1, CALCOCO1,
STAMBP, SERINC3, MFSD11, COQ10B, ADAR, SLC19A2, IFNB1, UBL3, ZFAND2A, DDR1, RNF135, ADH7, CNOT4, HEATR1, MINDY1, UBXN11, PARP12, EHD4, PDE11A

Decreased expression (999):
MYBL2, IPO5, ADAM12, DUT, MTHFD1L, FARP1, RAPGEF3, NUP210, PDS5A, RPL39, CAV2, TKT, SEMA4C, CFL1, ATAD5, RPS14, CTNNA1, PPIA, EEF1G, DAG1, KHDRBS1, CCT5, POLA1, SEPTIN8, KIT,
TYR, TLN2, EPM2A, SSPN, CDC25C, PTMA, NIN, NDUFB11, POLQ, HMGB2, SYNCRIP, CNOT6, DGKZ, RELL1, PLOD1, PLXND1, CDT1, TLCD4, CDC25B, PCNA, LRRFIP1, UBE2T, CSNK1A1, GOT2, DAGLA,
RAD54L, WDR90, LSM3, STMN1, COX8A, ESPL1, DIP2A, MXD3, CYP39A1, MTNR1B, AURKB, SUV39H2, FAM3C, ALG6, EPN2, ANP32E, PIP5K1C, DHFR, CDC25A, SMCHD1, NEDD4, CA14, CAND2, HMCN1, RAB12,
RPS3A, MAD2L1, CHAF1B, PARPBP, GBX2, BUB1B, APOLD1, EXO1, SETD7, SPARCL1, CRACD, ANP32B, PDK3, C4orf46, BAHCC1, AKT1, TDG, RPL37A, PLOD2, ASPH, ZNF367, GMDS, CDCA2, NISCH, NET1,
ADAM23, RAB3GAP1, RAD18, CALM2, NMRAL1, NACA, DEK, WDR62, GINS4, CCNE1, CERK, SLC29A1, GLUL, SUZ12, KIF14, SLC16A3, CELF2, MYADM, TSPAN9, CLSTN1, ANGPTL2, MEGF6, GALNT2, DTNBP1, SUN1,
LPCAT1, RPA1, DLGAP5, SLC30A5, SMC4, CENPI, DLX6, EVL, KIF20B, MCM6, SGO2, G3BP1, RYK, GRHPR, MCM7, MCM4, CAPN2, CDC45, NUSAP1, SLC25A13, STOM, FAM162A, RPL41, CFAP54, CBX3,
CENPW, BLM, XTBD1, TMEM97, BUB1, PRKAR2B, TMEM260, RSRC1, FDPS, SMS, TTYH3, KIF22, DPYSL2, ACADL, MCM10, MAT2A, TIMP2, NAV1, ETFA, RPL22, SERBP1, PRKCZ, FOXK2, CDHR4, PTGDS,
IGF1R, CDKN2C, MCM5, DCT, TM9SF3, SMARCC2, MFGE8, GPSM2, WDR76, RBM3, RTKN2, LDHA, ZFP41, ACTB, DBF4, POLA2, HIGD1A, PHPT1, MSI2, RPS8, CPSF6, SESN3, PRKAR2A, NEK2, MPRIP,
NCAPG2, DDAH1, SEM1, KIF18B, UQCR10, BTBD2, ROBO1, HMMR, SMC5, HMGN5, TBL2, LMTK1, TOPBP1, MKI67, EGLN3, MEGF8, SUMO2, MAN2A1, PDE4D, TTLL12, DBI, ST6GAL1, BRCA2, TUBA1B, LSM5,
TSPAN12, SLC24A5, WDR91, LMNB1, FKBP4, GUSB, RAD51AP1, ALDH2, STK39, ANLN, TK1, GLRB, TRPM1, MDH1, DNMT1, SNX25, ARRB1, CROCC, JARID2, DPY19L1, PAPSS1, STAG2, ELK3, UHRF1, NCAPG,
TROAP, WDR83OS, CD44, TET1, ANTXR1, INSIG1, RAC1, HELLS, CBX1, MICAL3, ATP5MJ, PAQR6, FBXO5, CMTM4, CKAP2, NSD2, LRP6, RAD21, ST3GAL1, GNAS, GSN, SMPD4, TMEM235, ZFAND4, TUBB,
NDUFS1, CDC50A, MDC1, KIF11, PBK, PARVB, MIS18A, MAP4K4, EMC8, DIXDC1, XYLT1, PKP4, ALG10, ZWILCH, COX7B, CDK15, SIPA1L2, TECPR1, ENAH, ACSF2, SLC25A5, IPO9, DPYSL3, SMC2, HMGCR,
PRC1, RAD51B, SLC25A10, KIF4A, MAP7D2, NONO, FUNDC2, SLC25A4, TRH, IGFBP4, KPNB1, ALDH5A1, TMEM263, ATP1A1, AFAP1, SFPQ, ABRACL, IVNS1ABP, TTF2, BEND6, TACC3, DTYMK, MCM3, GNAQ, OSBPL6,
CCND1, WDHD1, TMEM167A, CDC123, JPT1, SORT1, KNL1, MBTPS1, FKBP9, C5orf24, CADM1, RPS28, EIF4EBP2, MMGT1, GNG7, NR4A3, MCMBP, SKP2, EPB41L2, LSM6, ATP1B3, EGLN1, UBE2C, PSIP1, SDHB,
HIF1A, SRSF5, PLCB4, TCF19, RAP2B, SMARCC1, MIF, PALS2, FEN1, RCAN3, SEPTIN11, DNAJC9, MPC1, KIAA0930, RFC4, ADAM17, CTDSPL, PLCG1, CCNB1, KIF21B, CRYBG3, E2F1, PITPNM3, ITPR1, MRPS21,
KIF23, BPNT2, PRIM1, LRP1, NUP205, POC1A, CENPQ, CHSY3, CD37, FAM171A1, MICU1, H2AX, RRM1, FBLN1, SPAG5, IDH2, NEMP1, SYTL2, UGDH, HVCN1, ITGB1, SESTD1, ABCC1, DNAJC3, TMEM106B,
EEFSEC, TMPO, ADSS1, TPI1, SEPTIN9, SLC16A1, SPDL1, ADAM19, PDK1, HAUS6, CENPN, NUCKS1, H3C1, PRDX4, HNRNPA3, LAMC1, PTGIR, COTL1, KDM4B, ARHGAP19, HASPIN, ATP5F1B, UNC5C, RFC2, ITGA9,
DOCK5, RAP1GDS1, BRIP1, GEN1, APH1A, TRAPPC6A, ARHGEF39, PRDM16, COXFA4, POLD1, RPL7A, ADAM9, SEPHS1, FANCD2, BIRC5, SOX5, CEP128, TXN, MARS1, HMGA1, NHSL3, ASPM, CENPE, C2CD5, RNASEH2A,
NDC80, ELOVL7, TMEM51, HMGB1, LDLR, HNRNPR, PFKL, ACOT7, TIPIN, DEPDC5, CDON, EFNA5, RBL1, MTAP, TCF20, TEDC1, SSR1, BNIP3, IL10RB, MCM2, ZMYND11, CSTF2, PURB, TIMELESS, FANCA,
STX7, TEAD2, ARL2BP, SPTSSA, RAB27A, MMS22L, TBCA, RPS6KA2, PABPC1, DKK3, KIF2C, ACTR1B, POFUT3, PCK2, ATP11A, SKA2, RASA3, CDC6, CDCA3, TDP1, FIGNL1, COL5A1, ORC6, GTF2I, PSAT1,
CALU, KPNA2, PSMA5, MGAT5, CCNI, ARPC3, SDC1, KNSTRN, PRR11, CCNA2, STIL, DAP, SLC44A1, CBX6, CKAP5, GINS3, KLHL30, CDCA8, FMNL2, IARS2, DICER1, ZDHHC20, PTBP3, H2AC25, CBX5,
MLANA, CLMN, MYEF2, CEP192, NAP1L1, DCBLD2, CHN2, TNS3, ALMS1, UQCRH, COLGALT1, TM7SF3, MC1R, NDC1, HS2ST1, ECT2, VDAC1, SSBP4, MEF2C, H2AZ1, BHLHE40, MBP, PC, LIN54, TPCN1,
PRELID1, HSPG2, HPGDS, FADS1, UBA2, GPR180, ANXA5, DZIP1, PANK3, RPS21, H3-3A, H2AZ2, ATAD2, H3C13, PPP3CA, MORF4L2, MBNL3, ATP13A3, NCKAP5L, CS, RAD51, EXT2, SQLE, PDE9A, CKB,
CENPF, GNB1, CLN6, USP1, MPZL1, PTPRM, ESCO2, PRDX1, ITGA1, CDK5RAP2, ATP5PO, SLC45A2, ACAT1, SCRN1, ADGRL2, DTL, SMARCD1, ABHD8, YWHAQ, MITF, ODF2, BSG, MSH2, TRIM59, GYG1,
RNF157, TPX2, ATP5PB, DST, CDK1, INCENP, LMBRD2, PSMC3IP, CDK19, CALM3, DHCR24, ARID2, TNK2, NCAPH, PREX2, RPS17, ALDH9A1, APPL2, BAG4, LIN7C, HNRNPAB, TONSL, SINHCAF, NEK6, CKS1B,
RPS4X, KIF24, AFDN, CSNK1E, SLC35A1, DCDC2, PADI2, WEE1, HAPLN1, NAV2, ABCD3, HNRNPA1, NRM, IQGAP1, ALDH18A1, GDI2, PEG10, CHAF1A, PNKD, PASK, DHRS3, GPC1, EMP1, NUF2, ARHGAP18,
TPRA1, CDK4, OAT, ARL6IP1, TET3, ASF1B, PIF1, CTNNB1, ATP13A2, PIANP, LIG1, PFKP, NFIA, AK4, ALG14, PLEKHG3, ATRNL1, YWHAE, TSPAN14, SRSF1, ILF2, POU6F1, TSEN34, LRRC4B, EDIL3,
RPS6KA3, MRPL18, SLC6A6, FAM120A, PMEL, ELMO2, VAPB, CERS4, CIT, LBH, NNT, NDUFS2, HMGN2, TMEM64, KANK4, MIS18BP1, NUP85, GCAT, HADHA, CTBP1, MYO1B, RCN2, SOX11, VAMP3, HAUS1,
KIF15, ACAP2, ARHGAP11A, POLE, PRDX2, GNG12, PCBP2, NCAPD3, MAPK3, NEIL3, CASTOR2, RPS16, MARCKSL1, CCDC85C, SDHC, CEP89, KLC1, ADGRA3, COX6A1, RASGRP3, HNRNPUL1, H2AC20, NUDT16L1, MDH2, PGM1,
ALDOC, SAE1, SH3RF1, UACA, DERA, RANGAP1, PYGB, FBLN5, CIP2A, CEP250, PRIM2, ALDH1A3, RPL36, HNRNPU, CALM1, RFC1, HP1BP3, CDK2, ACSL3, TXNDC12, DOCK1, NEO1, LSM11, IMPDH2, COX6C,
ABI2, SEC14L1, RPS25, TPD52, CASD1, NCAPD2, SLC35B4, APOE, AURKA, IQGAP3, NXF1, TFDP1, GJB2, TSPAN10, CHCHD2, HNRNPA0, APOBEC3H, HMGB3, SMC1A, MTSS1, CELSR2, GULP1, TUBA1C, NASP, RPL38,
CCNE2, NUP188, EPHA3, TUBB4B, TOP2A, L3MBTL2, SLC37A1, CKAP2L, SMC3, LMO1, VIM, NPNT, SLC7A5, RPIA, ATP5MF, HMGN3, ADGRA2, APLP2, PBRM1, TSPAN3, CDCA7L, CDH13, MTHFD2, ENPP2, AGPAT5,
LTA4H, COX6B1, COL5A3, KIF18A, CLSPN, RPL31, RPS11, AEBP2, MCC, SRSF2, HJURP, NHP2, SCARB1, TRAIP, ITGAV, P4HA2, LSM4, KHSRP, LRRN3, E2F2, FANCI, LDLRAD3, MBD6, CYB5B, NRP1,
UBE2S, GPD2, SFXN1, TMEM268, GAS2L3, SLC35F1, CENPA, CHTF18, ANAPC5, MYO18A, CYB5A, ADGB, RAB6B, SHMT1, FAM111A, G2E3, DNPH1, LBR, KLHL25, PLK4, CEP55, CDC7, LIN9, PIAS2, MKNK2,
SPC25, SELENOH, WWP1, BRCA1, SH3BGRL, EOGT, PPP2R5D, ZMIZ1, PCOLCE, PGK1, CPD, SGIP1, ERFE, ME2, PARP1, CCNB2, SH3BP5, LYRM9, GLTP, HMGN1, OLA1, TIAM1, MGAT4A, ANP32A, TYMS,
KIFC3, DIAPH3, FCHSD2, SLC2A1, MARCKS, SLC12A7, LDHB, CA6, MYCBP2, HIP1, RNF26, CYFIP2, RBBP4, ST3GAL5, PIGQ, RRM2, CDH2, FRY, NICN1, TRAM1, LGALS1, TTC21B, IGF2R, FOXM1, SREBF2,
DEPDC1, PGAM1, NFATC2, MINDY2, BUB3, CNIH1, TCP1, ALYREF, ALDOA, MEX3A, RPS15, COX7C, WDR1, ING1, KIF20A, RFC5, PTPRS, ADI1, PLXNA1, PMF1, SNRPE, ITGA6, SUV39H1, PWWP3A, POLD2,
TLR4, COL4A2, ABCA2, ABCA12, BACE2, CD81, ATP6V0A1, CDKN2D, IFT80, CNTROB, MMD, SPC24, IDI1, GPR158, SGO1, MYO5A, E2F3, TNPO3, AGT, USP37, MBOAT2, OXCT1, AMOTL1, TRIB2, FABP5,
DCBLD1, FRMD3, EPS8, TPM3, TICRR, PPP2R5C, RASSF2, TJP2, BARD1, NSL1, KNTC1, HAT1, NARF, PTBP1, EZH2, SMTN, ATP5MC3, RPL11, UGP2, UNC119, GPM6A, ATP5F1C, IMPA2, RBX1, DNMT3A,
TTC7B, GNA12, EBP, INPP4B, ATP5PF, NCAPH2, CUL3, SMC6, VILL, GPR157, EID1, ADCY7, ADAMTS10, BRI3BP, MICAL1, ATG9A, SAPCD2, PCLAF, MTCH1, NDUFV3, FSTL1, NCAM1, RACGAP1, ECI2

Study: GSE110708
Link: https://rummageo.com/term-search?q=GSE110708
